Set: GSE188458 2 V 1 HYDROGEN PEROXIDE HUMAN
Species: Homo sapiens
Database: Enrichr library RummaGEO DrugPerturbations 2025
Study: GSE188458
Set type: genes differentially expressed after treatment with a drug or compound
Resource: https://rummageo.com/

Up-regulated or higher (1070):
A3GALT2 AADAC ABCA1 ABCA12 ABCA4 ABCC3 ABHD12B ABL2 ACRBP ACTL6B ADAM11 ADAMTS1 ADAMTS5 ADAP1 ADCY1 ADM2 ADNP2 ADPRHL1 ADRA2A ADRM1 AEN AFF4 AGO2 AIFM3 AK6
AKAP17A AKR1C1 AKT1S1 ALDOC ALG2 ALKBH5 AMIGO2 AMMECR1L AMPD1 ANGPTL4 ANKRA2 ANKRD24 ANKS4B ANXA10 ANXA5 APCDD1L APLNR APOF ARCN1 ARF1 ARF4 ARHGAP21 ARHGAP27 ARHGAP4 ARHGAP9
ARL5B ARL8B ARMCX3 ARPC3 ARPC5L ARRDC2 ARVCF ASB1 ASB5 ASPNAT ATF4 ATG101 ATG12 ATOH7 ATP1A4 ATP2B3 ATP2B4 ATP5PF ATP6V0B ATRNL1 ATXN2L AVPI1 AXDND1 B2M B4GALT5
BAG3 BAIAP2 BAMBI BANP BATF2 BATF3 BAX BBC3 BCAN BCL10 BCL2L11 BEST1 BEX4 BHLHA15 BLOC1S2 BLVRB BMP2 BNIP3 BRIP1 BRK1 BTG2 BTK BTN1A1 BTN3A3 BUD31
C10orf105 C14orf132 C19orf38 C1orf52 C1QTNF2 C2CD4C C2orf42 C6orf62 C8G CA14 CACNA1G CACNG7 CALML6 CALR CALY CAMSAP3 CAPN8 CASKIN1 CASQ1 CATSPERD CATSPERG CCDC170 CCDC187 CCDC59 CCDC90B
CCNA1 CCNB1IP1 CD24 CD276 CD63 CDC42SE1 CDH2 CDH23 CDHR1 CDHR4 CEACAM19 CEACAM20 CEBPB CEBPG CELA2A CERS4 CFAP141 CFAP161 CFAP20DC CFAP54 CFAP65 CFAP70 CGB2 CGB5 CGB7
CHAC1 CHCHD2 CHKA CHRNA3 CHRNA4 CIAO2B CIDEA CIITA CKAP4 CKM CLCF1 CLCN1 CLCN2 CLDN1 CLEC18B CLN8 CLTA CLTRN CLU CNBP CNTFR COL20A1 COL23A1 COL2A1 COL9A1
COLEC11 COTL1 COX19 COX6A1 COX6B2 COX8C COXFA4L2 COXFA4L3 CPLX3 CPLX4 CPNE9 CREB5 CRELD1 CRELD2 CREM CRISPLD2 CRLF1 CRTAM CRYBA2 CSGALNACT2 CSRNP2 CSRP1 CST3 CST7 CTDNEP1
CTRC CTSL CTSW CX3CR1 CXCL8 CXCR1 CYLD CYP11A1 CYP19A1 CYP21A2 CYP2C18 CYP2S1 CYSRT1 DAO DAW1 DBNDD2 DCST2 DCSTAMP DCUN1D5 DDIT3 DDR1 DDX3Y DDX4 DDX56 DEFB124
DENND6B DERL1 DIRAS1 DLGAP3 DLX3 DNAH1 DNAH12 DNAH6 DNAI7 DNAJB1 DNAJB11 DNAJB2 DNAJB9 DNAJC5G DNAL4 DNHD1 DOT1L DPM2 DPYSL4 DRC11L DSCAM DSPP DUOX2 DUOXA1 DUSP10
DUSP14 DUSP2 DUSP3 DUSP4 DUSP7 DYNLT4 DYRK3 EDA2R EEF1B2 EEIG1 EFCAB13 EFCAB8 EFNA2 EFNB2 EGR4 EIF1 EIF2AK3 EIF2S2 EIF3F EIF3I EIF4A3 EIF5 ELAPOR1 ELF4 ELFN1
ELL ELL3 ENHO ENKUR ENPP3 ENTHD1 ENTREP1 EPHA2 EPHA4 EPHA8 EPN3 ERCC1 EREG ERFE ERFL ERN1 ERVW-1 ETF1 ETS2 ETV3 F2RL3 F8 FAM131B FAM177B FAM180A
FAM186B FAM222A FAM241A FBF1 FBXO10 FBXO30 FBXO39 FBXW10B FBXW12 FCGBP FCRLA FDX2 FEM1B FEM1C FER1L6 FFAR2 FGF18 FGFR1 FGR FHAD1 FHL2 FIS1 FKBP11 FKBP1A FLCN
FLT3 FNDC4 FNIP1 FNIP2 FOSL1 FOSL2 FOXC1 FOXH1 FPR2 FRMD6 FRS2 FSCN2 FSD1L FSIP1 FST FUT3 FXYD1 FYB1 FZD8 GABARAPL1 GADD45A GADD45B GAL3ST1 GARIN5B GCGR
GCM1 GCNA GDNF GFPT2 GGT1 GIPR GJB4 GJB5 GK GLI4 GLIPR1 GNA13 GNA15 GNAS GNG3 GOLGA6B GOLT1B GPD1 GPR132 GPR146 GPR179 GRB10 GREB1 GRIK5 GRIN2C
GRK3 GRPEL2 GSC2 GUCY2D GZF1 H1-3 HAVCR2 HCCS HCFC1R1 HECW2 HERPUD1 HGFAC HHATL HINT1 HIPK3 HLA-B HMCN2 HMOX1 HOMER3 HOOK3 HOXA7 HOXB9 HRH4 HS1BP3 HSF2BP
HSPA13 HSPA14 HSPA1A HSPA1B HSPA5 HSPA6 HSPB8 HTR1D HTRA3 IER3 IER5 IFI35 IFITM10 IFRD1 IFT20 IGDCC4 IGSF9 IL12RB1 IL16 IL17F IL1R2 IL3RA IL40 IL6 IL6R
ILKAP INHBA INHBC INHBE INKA2 INMT INPP1 INSYN2A IP6K2 IPO7 IRAK2 IRF2BP2 IRGC ISL2 ITGAD ITGAX ITGB6 ITPKC JARID2 JDP2 JOSD2 KANK3 KCMF1 KCNG1 KCNJ4
KCNN1 KCNN4 KCTD15 KCTD7 KDELR1 KDELR2 KDF1 KDM3A KDM6B KDM7A KIF4B KITLG KLC3 KLF1 KLF13 KLF3 KLF4 KLF7 KLHL21 KLLN KLRC1 KRT8 LAD1 LARP6 LATS2
LCN12 LCN8 LDHAL6B LDHC LGALS3 LGI3 LGI4 LHFPL2 LHFPL3 LIMS1 LIPG LITAF LITAFD LMAN1L LMO4 LONRF1 LPAR5 LPIN1 LRRC25 LRRC36 LRRC56 LRRC59 LRRFIP1 LRRN2 LSMEM2
LTA LTAP1 LTO1 LURAP1L LY6E LYRM1 MAFF MAMDC4 MANBA MANF MAP1LC3B MAP2K3 MAP4K5 MAPK15 MAST4 MBD6 MCF2L MCL1 MED12L MED26 MEF2A MEI1 MEIOB METRNL MEX3B
MEX3C MFNG MFSD2A MLLT11 MLXIPL MMAB MMEL1 MOGAT1 MOV10L1 MRC1 MRFAP1 MRGPRD MRNIP MRPL52 MSH4 MSX1 MT1F MT1M MT1X MTTP MUC19 MUC3B MXD1 MYADML2 MYBPC2
MYH15 MYH16 MYO1A MYO1G MYOZ2 MYRIP N4BP3 NACA NAT16 NCAN NCR3LG1 NCS1 NDEL1 NDRG1 NDUFA1 NDUFAB1 NDUFAF3 NDUFAF4 NDUFAF6 NECAB2 NEU4 NFE2L2 NFKBIB NGF NKX3-1
NLRP12 NLRP2B NME1 NME2 NOCT NOLC1 NOP53 NOPCHAP1 NPC1 NPIPB11 NPIPB12 NPIPB7 NPNT NSG2 NTRK1 NUMBL NUP210L NXF1 NXNL1 NXPH4 OAZ1 OCIAD1 OLFM2 OR10H1 OR2H2
OR52N4 ORMDL1 OSBP2 OSER1 OSMR OTUD5 P2RX1 P2RX2 P2RX6 P4HA2 PADI3 PALM2AKAP2 PANK2 PANX2 PARVG PCDH1 PCDH10 PCGF1 PCNA PDE4D PDGFA PDIA2 PDIA4 PDLIM4 PDXK
PEA15 PECAM1 PELI2 PFDN2 PFN4 PGBD5 PGCKA1 PHLDA1 PHPT1 PKD1L1 PKD2L1 PKLR PKP1 PLA2G10 PLA2G12B PLAC1 PLAGL1 PLAUR PLB1 PLCD4 PLCH1 PLCXD1 PLEK PLEKHG6 PLK2
PLK3 PMAIP1 PMEPA1 PNCK PNLDC1 PNMA1 PNPLA7 PODXL POFUT2 POLR2L POLR3D POPDC3 POU6F1 PPIA PPIB PPIF PPM1D PPP1R15A PPP1R18 PPP1R3B PPP2CB PPY PRDM1 PRDX4 PRELID3A
PRNP PRODH2 PRRG4 PRSS41 PRX PSG2 PSMB7 PSMD13 PSPN PSTPIP1 PTAFR PTCH2 PTCHD4 PTGDR2 PTGS2 PTP4A1 PYCR1 PYDC5 RAB14 RAB1A RAB31 RAB39B RAB44 RAB7A RAP1B
RAP1GAP RARA RASD1 RASD2 RBFOX3 RBM15 RCC1 RCC2 RDH10 RELB RGS16 RGS2 RGS20 RGS3 RGS6 RHBDL2 RIOK3 RIPOR2 RIPPLY1 RLBP1 RLF RNASE7 RND3 RNF103 RNF113A
RNF114 RNF223 RNMT RORA ROS1 RPL11 RPL13A RPL14 RPL15 RPL17-C18orf32 RPL18 RPL18A RPL19 RPL21 RPL23 RPL26 RPL30 RPL32 RPL35A RPL37 RPL39 RPL41 RPL5 RPL9 RPLP1
RPLP2 RPN1 RPS11 RPS16 RPS17 RPS19 RPS20 RPS21 RPS23 RPS25 RPS26 RPS27 RPS27A RPS27L RPS3A RPS6 RPS7 RRAD RRAGC RSL24D1 RSPH10B RSRP1 RTL5 RTL9 RTN4
RUNX3 RXFP4 RYR1 S100A11 S100A13 S100A3 S100A6 S100P S1PR3 SACK1C SACK1H SBDS SBK2 SCAMP2 SCN4A SCNN1A SDC1 SDC4 SDCBP2 SDE2 SDF2 SDHAF4 SDR42E2 SEC11A SEC13
SEC14L2 SEC61A1 SEC61B SEC61G SELENOH SELENOK SELPLG SEM1 SEMA3B SEMA3G SENP6 SERF2 SERP1 SERPINB10 SERPINB5 SERPINE2 SERTAD1 SERTAD2 SESN1 SESN2 SETD5 SFTPC SH2D3C SHBG SHMT2
SIAH2 SIGLEC5 SIRPA SLAMF9 SLC12A1 SLC12A3 SLC17A9 SLC22A16 SLC25A23 SLC25A25 SLC25A37 SLC2A10 SLC2A3 SLC30A1 SLC31A1 SLC35A2 SLC35H1 SLC39A7 SLC3A2 SLC45A2 SLC4A1 SLC4A9 SLC5A10 SLC6A12 SLC6A13
SLC6A17 SLC6A20 SLC6A3 SLC6A8 SLC7A11 SLC7A4 SLC7A7 SLC8A2 SLC9A5 SLC9B1 SLFN5 SMAD7 SMCO1 SMG9 SMIM24 SMIM44 SMOX SNAI2 SNX9 SOCS3 SOCS4 SOCS6 SORBS1 SORCS2 SOST
SOWAHB SOWAHC SPAG6 SPAM1 SPATA17 SPATA18 SPEM2 SPEM3 SPHK1 SPI1 SPRY4 SPSB1 SPTY2D1 SPX SRGAP2 SRMS SRSF3 SSTR3 ST6GALNAC1 STAB1 STBD1 STC1 STK32C STK38L STRC
STX3 SULT4A1 SURF4 SWI5 SYCE2 SYNDIG1L SYP SYT17 SYT3 SYT7 TAC3 TAF13 TAGLN3 TBC1D23 TBC1D2B TBX10 TCTA TEKT2 TES TET3 TEX19 TFEC TFG TGM4 THEMIS
THRB TICAM1 TIGAR TIMP1 TIMP3 TINCR TJP2 TJP3 TLR9 TMC8 TMED2 TMEM151A TMEM167B TMEM18 TMEM190 TMEM217 TMEM253 TMEM267 TMEM39A TMPRSS7 TMSB10 TNFRSF10C TNFRSF12A TNFSF8 TNFSF9
TNNI1 TNNT2 TOMM34 TP53INP1 TPBG TPPP3 TPT1 TRABD2A TRANK1 TRIAP1 TRIB1 TRIM39 TRIM40 TRIM54 TRIM55 TRIM56 TRPC7 TRPM5 TRPM6 TSC22D3 TSLIG3C TSPAN31 TTC24 TTLL3 TTLL9
TUBB2B TUBB3 TUBE1 TUFT1 TULP2 TXN2 TYRP1 UBA52 UBAP1 UBB UBE2A UBE2D3 UBE2Z UBL3 UBL4B UBQLNL UFM1 UGDH ULBP1 ULK1 UNC5CL UNC79 UNKL UPK1A UPP1
UQCC1 UQCC4 UQCR10 UQCRB UQCRH UROC1 VAMP1 VASN VAV1 VDAC2 VEGFA VPS37B VWA3A VWCE VWF WBP1 WDR43 WDR45B XBP1 XIRP1 XPOT YBX3 YIPF5 YPEL5 YRDC
YTHDC1 ZBED3 ZBTB21 ZBTB43 ZCCHC8 ZDHHC11 ZFAND2A ZFP3 ZFP69B ZFPM1 ZFR2 ZFYVE27 ZNF12 ZNF160 ZNF202 ZNF23 ZNF275 ZNF281 ZNF285 ZNF324 ZNF337 ZNF34 ZNF385C ZNF416 ZNF460
ZNF469 ZNF526 ZNF550 ZNF551 ZNF555 ZNF621 ZNF623 ZNF654 ZNF667 ZNF750 ZNF75A ZNF761 ZNF768 ZNF783 ZNF79 ZNF843 ZSCAN10 ZSCAN18 ZSWIM6 ZXDB

Down-regulated or lower (1250):
PCSK7, SHROOM2, VPS52, MLLT6, AGL, C1orf198, TUBGCP4, ACAD10, SHROOM3, DPY19L3, ZNF83, THYN1, KNL1, KPNA2, PPP4R1, ITGA10, DAGLB, TRAIP, CHML, SKIC3, APOOL, PRKAG2, COL3A1, IRF2, ZMYM3,
ARHGEF1, RASSF7, LMNB1, C2CD5, AGGF1, ARHGEF12, AFG2A, PALLD, FHIP1A, CLEC16A, SCAF11, LBR, ATP11C, SLC7A6, NEMP2, CCAR1, CFH, LRRC1, CXCL12, MAP3K5, DENND3, TOPBP1, NT5DC1, ZGRF1, TMEM237,
RMI1, CASS4, ABI2, INAFM2, ZNF318, CLASP2, LTBP1, DNM1L, CACNA2D1, SH3GLB2, USP48, LIPE, DOP1B, AOX1, CCDC138, C1D, DCK, ZNF680, AGFG2, NSF, MCM3AP, LRBA, YLPM1, CPSF1, PARP4,
PUDP, NUP35, CENPQ, PPP2R3A, PPP2R5E, RBMS2, POLD1, MAP3K20, CHD3, DNAJC13, TGFB2, MCCC1, PAF1, SENP1, UTRN, NDC80, IGF2BP2, XPO7, BORA, TMEM260, HERC2, CDK14, STK38, WASHC5, PIF1,
SVBP, ASB16, C2orf69, RBFOX2, MED14, KLHL22, KIF16B, LDAH, KCNJ6, GK5, MAN2B2, HHIP, HPS3, BUB1B, HOXB2, TIMELESS, SNAPC1, NUCKS1, ANKRD18B, SHISA9, NPRL3, CKAP5, MAPKAP1, SYNJ2BP, TNS2,
ARAP3, KIF5B, SLC4A2, DYNC2H1, GLYR1, PRKAA1, ARHGEF28, EHMT2, DST, WWC3, CCDC127, LOXL2, MINDY2, KIF14, GJD3, GMCL1, MBOAT2, TLE4, ANTXR1, CALM1, LASP1, PSRC1, CKAP2L, UGGT1, COL4A1,
KAZN, PI4KA, TAB1, ARHGEF17, NBPF3, SORT1, CENPO, SLBP, STK11IP, SSR3, QARS1, GMNC, PRKG1, ITGB1, DDX60L, ACACA, DCAF7, OSBPL10, VPS13B, CEP152, SLC25A29, MYOF, SUV39H2, BUB3, PHF6,
MARCKS, PPP6R3, PUS7, SSX2IP, VPS35L, WDFY1, ALMS1, DCAF8, KANK2, CHMP6, SCRN1, TELO2, CTIF, SLC12A2, CHD4, G2E3, FAM111A, SMC6, POLK, MCU, KIAA1549L, SANBR, CAMK4, APBA1, NAA40,
SEPTIN9, WDR6, MAP7D3, UGGT2, USP5, MRE11, PHKB, ADARB1, WEE1, PARP2, CHST12, SPC25, DDX3X, AREG, LPIN3, ARL17B, XRCC5, DISC1, CORIN, JADE1, C18orf54, SMC1A, TCF21, AKT3, SH3PXD2A,
SVEP1, NOMO2, MARCHF4, PARVA, LAMA2, CCNA2, GAB2, COPG2, EML4, PER3, KCNK2, NAPEPLD, PCGF5, KIAA0586, TMEM248, WRNIP1, SLC25A2, SNRNP200, PTPRM, DBF4B, RPS6KA2, XPA, RRAD, CEP44, RAB11FIP3,
ATP8B3, ABCA8, CHAF1A, SLC6A4, ERI2, ZBTB26, KIFBP, DHTKD1, AP2B1, RAB11A, PANK4, CDCA8, TMEM178B, ARSK, ATP7A, SERPINA2, PACSIN3, ELOVL6, SEMA5A, TGOLN2, NSMCE4A, GGA2, FANCI, DTWD1, ITPRID2,
EXOC2, MCM8, EHHADH, DPF1, DNAJC9, TWIST2, GGT5, REPS1, MEIS1, CDK10, STS, PPP5C, CDKN1B, PDCD7, TTLL12, ARHGAP23, NUP50, NCAPG, FAM111B, CALD1, ASXL1, HMGCR, H2AZ2, BLM, FANCD2,
CCDC39, RNF145, STX17, FOXN3, BNC2, QKI, RTEL1, KDM1A, CTSC, SLC25A13, ELP4, LAMB1, CYFIP1, DDX54, LSM14A, CFAP418, SLC19A1, XPO1, GALNT10, GBP1, KCNS3, SGO2, TMEM245, XRCC3, SPC24,
LRRN3, HYLS1, TCAF1, SBF2, OXTR, TENM3, EPB41L3, USP28, NMNAT2, FN1, TMEM94, LPP, ERCC6, GDF6, MPHOSPH6, CNTROB, CNTLN, KIAA1328, MAP3K6, TPR, XRN1, FAT4, SUV39H1, SFXN2, SYNGAP1,
ISCA2, RECQL4, NPHP4, NRDC, CASD1, KCNJ8, COL4A2, GSE1, FANCG, LSM6, UBAP2L, CLSPN, NOG, ODF2, PIEZO1, DDX19A, PACS2, CDCA4, GMPS, HDAC6, PRR15, SH3D19, RNF141, CTDSP1, CILK1,
MTBP, ATL2, CDKAL1, ATG10, IPO9, BRCC3, DHDDS, PRIM2, GLOD4, SMAD3, RFC5, USP32, SARS2, NAA16, CENPI, SPRY1, KIAA0319L, NCEH1, EPB41L2, NUP133, PKP4, ESYT1, CDK5RAP3, HACD3, TRPC6,
FBXL7, SLC25A40, ECT2, MCTP2, EGR1, DELE1, ABTB1, MXD3, LSM14B, NCAPD3, ZDHHC3, HP1BP3, MMUT, CNN2, MCM10, PUS7L, TMEM39B, NUP205, CAND1, TBC1D32, WDR76, CABIN1, NR2F1, TMEM138, HNRNPR,
CDK5RAP2, NLK, ZMYM1, STAT1, SMIM44, CNTN5, ROCK2, LAMC1, RFC3, COL1A1, VANGL1, HERC1, MED25, RRM2, MYH9, INPP5F, PCDHGB5, CCDC15, RAB8A, NID2, SRSF5, COL1A2, ATF6B, SFXN3, CTDSPL,
ADAMTS12, CNKSR3, MANEA, FN3KRP, CLOCK, PTPRQ, APLN, LRRC45, BRCA2, GLIS3, DCAF15, SENP2, WDR90, DIAPH2, NUP85, IFNAR1, GTF3C2, ERI1, LMNB2, FZD2, SH3TC2, NUP107, EIF2B1, DGKZ, TRIM59,
TYK2, BMPER, KPNB1, CDK2, COL5A1, BCR, NEXN, CYB5B, ANKRD26, TAF1B, ZHX3, FGD4, DHRS11, MADD, GLO1, PECR, PREX1, PHACTR2, PCDH7, MALT1, PIAS3, PXMP4, ABHD10, TM4SF1, SYNCRIP,
ATP10D, ANAPC1, HSPA8, SKA3, LIN52, PAN3, OSBPL1A, CNOT6L, PDCL3, E2F8, ARHGAP18, MRPL42, PKN3, EDN1, ABHD2, BBX, FRY, ETAA1, CHTF18, ATOH8, LRIG1, MCOLN2, ACP6, DMD, KIF24,
SRPK1, CARMIL1, AURKA, PHLDB1, PPIP5K2, RAD54B, PRKDC, VEGFC, CASP6, TBL1X, RASGRF2, YTHDC2, CCDC77, TPX2, PHF19, SMARCC1, FAM161A, NPTX1, SKA1, ZNF804A, MSH2, PROC, TMEM67, TIA1, SMARCE1,
ADAMTSL1, ACTR2, XPO4, SH3RF3, CCDC85C, AKT1, ICMT, NR2F2, CDCA7, DROSHA, CALHM5, PTPRA, PPME1, MAP3K3, TUBA1C, AFDN, DPY19L1, NCKIPSD, POC5, FAABTP, MTOR, NTN4, ASH2L, GINS4, TRHDE,
TONSL, SLC44A2, HAUS8, HS6ST1, TMEM63A, SLC8A1, COG7, SPTBN1, CASP8AP2, METAP2, BARD1, PPWD1, TOP2A, STIL, COL4A5, LDLRAP1, TENT4A, KIFC1, NEO1, CENPF, COX15, AGRN, KTN1, EPHA5, SCFD2,
HTR1F, TROAP, INTS1, POTEF, ATF7IP, NIN, USP40, TUBGCP5, HACE1, LNX1, SRBD1, GSDMD, LANCL1, AP3M2, VPS13A, ODF2L, GAS1, TERT, PURG, BRIP1, MEGF8, CRIM1, INPP5K, MTHFD1, RECK,
PKN2, PTPRG, FGF5, SEC14L1, LMO7, TOP2B, GLUL, TBC1D31, NBAS, TRAF7, EWSR1, IHO1, PRKCA, STK39, USP54, PIK3R2, USP13, DCLRE1B, ECHDC2, PIK3CB, ACTR1B, GMNN, CCNF, GRIK5, SYNE2,
TEAD1, KIF11, CNTRL, CCDC150, KATNAL1, KMT5C, POLE, DOCK1, L3MBTL3, MACF1, JCAD, TCOF1, FANCM, IKZF2, SCN9A, GLG1, CMTM1, TCEANC2, IARS2, EIF4G3, CASK, CCDC85A, IQGAP3, ARTN, FAF1,
RPS6KA4, ICE2, EXOSC10, PNPT1, ERCC2, OPA3, PRPF38B, PPM1H, EHBP1L1, MECOM, TMOD2, MS4A10, NDE1, NARS2, NPEPPS, SLF2, THOC2, DIAPH3, BLTP2, MTR, FARP1, ACCS, LMBR1, AXL, LRRC32,
LAMA5, FLT1, GTF2I, IPO8, POLR1A, IPO4, CEP295, EEA1, SGO1, DIP2C, KCTD20, MITF, CEP131, IVNS1ABP, NMT2, SPG11, TAF15, ENTPD4, FBN1, RTTN, STRADB, CXXC5, NSMAF, PRPS2, PACS1,
FANCE, HROB, RHOBTB1, SAXO6, PHLDB2, UCKL1, ITGA4, CPNE3, ADGRL2, VPS13D, PRR16, FOXE1, UXT, ADCY9, EEFSEC, PRKD2, AASS, PAGR1, GLI3, TLN2, NF1, MED22, HTATSF1, DNAAF5, SWAP70,
ACTN4, RBL1, SMC4, UHRF1, TBC1D1, FOCAD, PTPRF, STXBP6, ANKRD44, CITED2, NUP93, CKAP2, AHRR, ERGIC2, COL8A1, DPY19L4, SESTD1, KIF15, HERC4, NPPC, RBBP8, PARD3B, DCAF16, ZMYND19, OSBPL5,
SLC38A12, KLHL5, SEPHS1, SUGP2, POLR3H, NEIL3, CEP70, TCAF2, PDS5B, PHKA2, SERTAD4, R3HDM1, CCN2, POLA1, MBNL1, CHEK2, KNSTRN, PTPRK, ITGA1, HPS5, CDKN2D, AMOT, AP1B1, PAK4, FANCA,
RAB3B, CUL4B, EXOSC9, UBE4B, RAD18, PCDHGA5, RERE, ITSN1, TICRR, TWIST1, STX2, SLC25A15, ABCC5, SLC9A7, SYNPO2, TCF19, NPR2, RGS12, MTCL1, ANXA6, ZNF618, ZDHHC17, MTMR6, CTNND1, ARL6IP1,
FYCO1, TTC28, AAAS, FIGNL1, KIF18A, SLC39A8, GTSE1, MB21D2, STAMBPL1, C1GALT1, TLN1, SIPA1, KIF4A, GALNT5, PATJ, ZNF638, TUBB4B, VTI1B, TTLL10, CENPE, FOXRED2, MLLT1, SOX12, NAALAD2, PRKD1,
SRRT, TSC2, TTC3, SPG7, FNBP1L, INCENP, SMARCA1, ANAPC7, MAT2B, CCBE1, NUP160, HAND2, NCKAP5, TYW3, CPED1, GINS3, DEPDC1B, TCF7L1, ANKRD1, TMPO, MRPS25, PARP1, KLHDC3, PDGFRA, GPSM2,
AEBP1, PPM1B, RTN4IP1, CABLES2, GALNT11, DDHD2, THBS1, AFAP1L1, CDC23, SLC5A3, ESPL1, NUDT3, HLCS, CENPP, CDCA2, SMARCC2, SEPTIN8, VCAN, ISY1-RAB43, NRXN3, TEX2, ASPM, TANGO6, RORA, CAMK2D,
HNRNPUL2, UBQLN4, HLTF, PRDM8, HASPIN, KIRREL1, BICC1, PJA2, ADD1, SMTN, ITPR2, NCAPD2, KIT, VCL, NMRAL1, PDGFRB, COG4, CIP2A, TTC27, PDE1C, COL5A2, SRF, RAB5B, DDX11, TOM1L2,
BRD7, RNF213, MNAT1, SACK1D, TTK, ZBTB44, CEP192, CCNE2, COL12A1, SRSF2, ZNF839, VPS45, HYI, DNMT1, DYNC1I2, MCM5, NID1, SLC16A7, PRRX1, ZNF367, SNRNP40, TAF12, PAXIP1, TACC3, PRICKLE1,
CCDC18, FJX1, DIS3L, RAB33B, ADAM10, FANCB, TMX4, GEN1, OXCT1, SCAPER, ACOD1, CEP128, EXOSC2, CDCA7L, GLCE, TTLL11, DVL2, HSPG2, TRMU, PDS5A, CCDC80, VKORC1L1, TPP2, CEP97, STEAP1B,
CCDC25, KIAA1143, EDIL3, FANCC, CDC27, ING1, DBF4, PAICS, CNPY4, SAPCD1, DTNBP1, MPP3, PGP, TBC1D9B, MAGI3, PLXND1, NADK, C2CD3, GSTCD, CACNB3, NNT, BMP4, SLC26A2, ACTN1, TUBD1,
PRUNE2, POLA2, SF3B3, TTPAL, ATM, ANP32A, COQ9, HMGB2, SAP130, UCK1, FLNA, NPHP3, HJURP, JPT2, PDE5A, RRM1, PCGF2, PARPBP, ATIC, DAG1, NEDD1, MYO1E, PLEKHA7, AGPAT3, TMED8,
ZNF512B, LIX1L, RUMY1, RAPGEF1, TCF7L2, METTL18, MYO1B, SLC43A3, NT5E, LIN7A, AURKB, LIN54, GINS1, KPNA3, ALCAM, SMARCA4, ARHGAP17, CCDC57, DNAAF10, NUP62, UCHL5, KIF23, CCDC88A, FMN2, NAV2,
TRIM66, RAB27A, ESCO2, STXBP4, ABCB10, FASN, ITGB1BP2, HOMER2, PM20D2, ENOSF1, NR1D2, PPP2R5C, RAD9A, KIF2C, CDAN1, PURA, MRGPRF, SGSM2, STAU1, PEX2, WDR62, ENDOD1, PPP2R2C, POLD3, SBF1,
MYLK, NFATC2IP, MKI67, IRS1, AASDH, STAU2, FAM20B, PTGER4, TIPE1, PCNX4, AGO1, RBMXL1, FAM168A, HDGFL2, ZNF438, OGFRL1, ZFPM2, CEP162, WDHD1, PFAS, TEAD3, MMS22L, ITGA6, ANKRD18A, NBEAL1,
GARRE1, PCCA, DNAJB5, ITGA11, ARHGAP12, NUP188, PNRC2, VPS50, PNPLA6, STX11, FSD1, OR2W3, ATAD5, VARS1, UVSSA, MIS18BP1, GAS2L3, DNA2, C6orf89, TMTC1, RAD21, SERAC1, PMS1, OGDH, HACD2,
ZC3H14, PSIP1, PAFAH2, NDUFS2, DSEL, SLTM, ITGA3, PRSS12, DNM2, CLSTN1, PPIL2, CCSAP, GUCD1, ABCC4, STAT5B, ANAPC4, CPAP, CENPA, NFATC4, RAD54L, CDC25B, AGTPBP1, CEP78, SHQ1, TBC1D4,
SLC25A35, FAM110A, ACTR1A, ACER3, KNTC1, UBE3B, NFYB, PBX2, GEMIN6, SAMD12, PWWP3A, FBXO5, IPO11, PBRM1, TDRD7, TUBB6, FBN2, CPSF2, PXDN, TSLIG3B, PHIP, ATRIP, PM20D1, GPD2, CCP110,
DOCK11, THOC3, TTF2, PMEPA1, MSH5, DDAH1, PLK4, SMC3, MAPRE2, RGS4, ERCC6L, NIF3L1, CLEC14A, EIF2AK4, LCORL, MPG, ERC2, TEDC1, FBXO9, FLII, WRN, MMACHC, MAN2A1, SMCHD1, RFT1,
MPHOSPH9, SUDS3, NFIX, APEH, PCNT, DIAPH1, IRAK3, PPM1G, PDLIM7, SYDE1, SUPT16H, UCN2, PIK3CA, CEP57L1, DTL, SLF1, ARF3, KIF20B, MEOX2, TMCO4, CSPG4, LIN9, GNAQ, JADE2, FPGS,
H1-0, KIF18B, EDNRA, ARPIN-AP3S2, DVL1, PPP3CA, PPFIBP2, TUBGCP3, ZW10, ASIC5, ARHGAP11A, RTKN2, RPGRIP1L, LPAR1, ARSJ, CD109, SLC44A1, SCML2, DAAM2, CHD6, FZD7, BRMS1L, AP2A1, BBS2, ARHGAP20
